Set: Volasertib_KATO III
Species: Homo sapiens
Database: Harmonizome dataset Tahoe Therapeutics Tahoe 100M Perturbation Atlas
Description: Volasertib perturbation in KATO III cell line (Tahoe Therapeutics)
Set type: drug perturbation
Association: gene-drug perturbation associations by differential expression of gene following drug perturbation
Measurement: gene expression by RNA-seq

Increased expression (100):
EZR, MACC1, B2M, TMC5, MYOF, GDA, ST14, ASPH, RALGAPA2, ADAM9, EFNA5, ARHGEF12, AGR3, AKAP13, RFX2, PCSK5, SPTBN1, EIF2AK2, SMURF1, TOP2A, TNFRSF21, NPEPPS, SEPTIN9, HSPA8, COBL,
BAIAP2L1, ZNF292, ANXA1, FHIP1A, CLMN, ARHGAP12, PCBP2, LMO7, RASEF, RBM47, LRBA, STK24, ANLN, UBE2H, PLS1, PTPRK, TBL1XR1, MACF1, MYH9, PTK2, HIVEP2, SIK3, ROCK2, ARL15, MGAT5,
PTPN12, C12orf75, EIF4A2, ANXA11, TSPAN3, EXT1, TIPARP, PPP2R2A, PPP1R15A, IL1RAP, MCU, IMMP2L, ANO6, LRRTM4, B4GALT5, SHROOM3, DST, RRM2, SPATS2L, SGMS2, NUCKS1, SMAD3, WWC1, PACSIN2, MAL2,
PTBP3, CTNNB1, ECT2, PRELID2, NCEH1, TMOD3, EIF4B, EEPD1, FOSB, AGPAT5, CTNND1, ZC3H12B, ACTN4, PICALM, RAI1, TMSB4X, FNDC3B, LRRC1, PLSCR1, FOS, TPM3, FHL2, TNRC6A, RFX3, ITGA2

Decreased expression (100):
HSPA5, HSP90B1, NPSR1, FGFR2, TPT1, PTMA, AGR2, FTL, GAPDH, EIF1, CEACAM5, TMSB10, PDIA3, SLC38A2, NDRG1, RPL35A, RPS25, KRT18, GFPT1, RPS6, S100P, SLC38A1, P4HB, ANXA2, ATF7IP2,
ANKRD11, RPS3, CEMIP, CEACAM6, AREG, RPS8, HM13, KLHL29, RPL23, FTH1, INTS6, SLCO1B3-SLCO1B7, RPS16, ATP1B1, RPL37A, H1-0, MAML2, RPS27A, TAX1BP1, CANX, TMEM123, PDIA4, POF1B, CUX1, FLNB,
RPL19, TES, LAMB3, KRT7, RPL38, EHBP1, AHNAK, CCND1, PPIB, CDK6, TFRC, AGAP1, HERPUD1, HDLBP, TPM4, UBB, TRPS1, ATXN1, MAP1LC3B, RPLP1, RPS24, ACTG1, WARS1, FBXO11, HLA-A,
S100A6, EIF2S2, PPDPF, GNAS, SEC31A, RPL34, RPS29, MORF4L2, ANO1, RPL26, HLA-E, MTDH, KLF5, ZCCHC7, LOC112694756, RPL8, KDM3A, TMBIM1, WDR45B, SLC25A36, DNAJC3, RABGEF1, ZKSCAN1, GOLGA4, RPL28
